Organism: Rattus norvegicus
Source: Enrichr library Drug Perturbations from GEO 2014
Set type: genes differentially expressed after treatment with a drug or compound
Resource: http://www.ncbi.nlm.nih.gov/geo/

Up-regulated or higher (911):
0610010K14RIK, 1700125G02RIK, 1810020D17RIK, 2310057N15RIK, 2600005O03RIK, 2610110G12RIK, 2700099C18RIK, 2810006K23RIK, 2900075N08RIK, 4732491K20RIK, 4921517L17RIK, 4930402I19RIK, 4930442J19RIK, 4930469B13RIK, 4930505N22RIK, 4930535B03RIK, 4930539J05RIK, 4930544O15RIK, 4930596D02RIK, 4931403E22RIK, 4933404O12RIK, 4933425E08RIK, 4933437F05RIK, 4933437N03RIK, 5730455P16RIK,
8430427H17RIK, 9330158H04RIK, 9530053A07RIK, 9630033F20RIK, 9630041G16RIK, 9930033D15RIK, A230009B12RIK, A430035B10RIK, A430107J10RIK, A930010G16RIK, A930025D01RIK, A930037O16RIK, Aadat, Aak1, Abca3, Abcb10, Acadvl, Acat1, Acp2, Adam11, Adam25, Adamts2, Adamtsl3, Adcy1, Adra2c,
Ahnak, AI854703, Ak2, Akna, Akr1c12, Aldh1a1, Aldh4a1, Alkbh1, Alkbh2, Amy1, Ankhd1, Ankib1, Anxa10, Anxa2, ANXA2P2, Aoc1, Ap1ar, Ap4s1, Aplp2, Apoa5, Apobec2, Apobr, Arhgap12, Arhgdig, Arhgef7,
Atf4, Atg13, Atox1, Atp1a1, Atp2a2, Atp5f1e, Atp5me, Atp5mg, C14ORF2, Atp6v1e1, Atp8b3, Atp9a, Atxn10, Auts2, Aven, Axin1, Azin1, B530045E10RIK, B930006L02RIK, BC023814, BC046404, BC051628, BC061194, BC064078, Bcam,
Bcar1, Bcar3, Bfar, Bhlhe40, Bicd1, Bicd2, Bin1, Blk, Blmh, Bmp6, Bmper, Bnc2, Bpnt1, Brd8, Brpf1, Btbd3, Btg4, Btk, Bub1, C11ORF58, C130006E23, C14ORF39, C19ORF12, C1d, C1galt1c1,
C1ORF105, C20ORF96, C2ORF72, Ca5a, Cabin1, Cachd1, Cacnb1, Calb2, Camk2g, Camlg, Camsap1, Cand2, Cap2, Capn9, Ca8, Card6, Cass4, Cavin3, Cbln2, Ccdc120, Ccdc125, Ccdc136, Ccdc14, Ccdc172, Ccdc74a,
CCL18, Ccpg1, Ccr5, Cct8, Cd3d, Cd44, Cd47, Cd59b, Cd9, Cdk2ap1, Cdk5rap3, Cdkl3, Celf2, Cemip2, Cenpn, Cep41, Cep70, Cetn3, FLJ42117, Cfhr4, Cfl2, CG1332, CG13362, CG14591,
CG15251, CG18212, CG32686, CG9186, CG9273, Chchd1, Chd9, Chst11, Ciapin1, Cibar2, CID, Cilk1, Cisd2, Clasp2, Cldn4, Cldn8, Clip1, Clip2, Cmtm3, Cmtm6, C2ORF29, Cntn1, Cog1, Copb2, Coq7,
Cpne1, Cpt2, Cpz, Cr1l, Cradd, Crebbp, Csde1, Cse1l, Csf2rb, CSL, Csk, Cstb, Cstf2t, Ctbp2, Ctdp1, Ctrl, Cwf19l1, Cyb5r3, Cyp11b1, Cyp19a1, Cyp2s1, CYP3A7, CYSB, Cyth4, D030056L22RIK,
D030068K23RIK, D12ERTD208E, D1ERTD83E, D830012I24RIK, D8ERTD769E, Dbi, Dcaf10, Dcst1, Ddhd1, Ddx39a, Defa3, Derl1, DFP, Dgkb, MGC4172, Dhx30, Dis3l, Dlc1, Dlg4, Dmrtc2, Dmxl2, DNAHC9, Dnaja2, Dnaja3, Dnajb11,
Dnajb4, Dnajc4, Dock1, Dpysl4, Dync2h1, E130006N16RIK, E130201H02RIK, E2f1, E2f4, Ebna1bp2, Ecm1, Egfr, Eif4e3, C15ORF24, Emp3, C11ORF30, Emx2os, Enho, Entpd4, Epb41l4a, Epc1, Epcam, Epdr1, Epg5, Ephb2,
Eprs1, Erlin1, Ermp1, Ern1, Esrrg, Etfa, Ewsr1, Exo5, Exoc5, Exosc8, Fads2, Fam120b, Fam13b, FAM215B, Far2, Faxc, Fbn1, Fcho1, Fcho2, Fech, Fgf19, CFD1, Fhip2a, Fitm2, Flii,
Flrt2, Fmnl3, Fndc4, Folh1, Fosb, Foxe1, Foxp1, Frmpd1, Frmpd3, Fscn3, Fsd2, Furin, Gabrg1, Gadd45a, Galnt1, Gapdh, Gars1, Gata4, Gatm, Gclm, Gdap2, Gfra2, Gga1, Gldc, Glg1,
Glrx5, GM17473, GM2701, GM462, GM4981, GM6583, Gnptab, Gpank1, Gpatch8, Gper1, Gpkow, Gpn3, Gpr68, Gpx8, Gria4, Grik2, Grin2c, Grina, Grk6, Gsn, Gsto1, Gucy1a2, GZMH, Gzmm, H1f5,
H1f8, H2-Q7, H2bc14, Hist2h4a, Haao, CEP27, Hax1, Hba-a2, Hbp1, HCG_1749005, HCG_2003663, Hdlbp, Hdx, Hectd1, Hemk2, Herc1, Heyl, Hif1a, Higd1b, Hipk3, Hjurp, Hk3, Hmcn1, Hmga2, Hmox2,
Hmox2-ps1, Hoxa5, Hoxb13, Hoxc6, H2-KE6, Htatsf1, Huwe1, HYBE, Iah1, Ier5l, Mnda, Ifi27, Ift80, Igfbp4, Igfbp7, IGHA1, IGKV15-102, Igll1, Il1rn, Il2, Il2ra, Il3ra, Ints9, Ipo13, Irf5,
Itga5, Itga7, Jade1, Jazf1, Jchain, Jph4, Kat2b, Kcnh8, Kcnip3, Kcnk3, Kcnk7, Kera, 2510039O18Rikl, Kif12, Kif1c, Kif3c, Klc4, Klf1, Klk1c3, SETD8, Kntc1, Kpnb1, Krt2, Krt8, Krt80,
Krtap2-4, KRTAP5-4, Lancl3, Lap3, Larp1b, Lats2, Lcn4, Leprotl1, Eif2d, Lhx5, Lig4, LILRP2, Lime1, Lin7b, LINC00589, FLJ34690, Lmo4, LOC100287166, LOC100364769, Bbip1, LOC144438, LOC285819, LOC400986, Srsf11, LOC665506,
LOC667118, LOC732037, LP_3330, Lrg1, Lrrc28, Lrrfip1, Lsm14a, Ltb4r2, Ltbr, Ly6g6c, Ly6al, Lyve1, Mab21l1, Magea10, Map2k3, Map3k14, Marchf5, Mat1a, Maz, Mbd4, Mbd6, Mbp, Mcm7, Mcpt8, Med19,
Med20, Med6, Mettl16, Tmem204, Mllt6, Mmgt2, Mnt, Mre11, Mrfap1, Mrpl1, Mrpl24, Mrpl57, Mrps15, Msto1, Msx1, Mtm1, C17ORF80, Mtnr1b, Mtpn, Mybbp1a, Mybl2, Myh1, Myl12a, Naa38, Nagk,
Nav2, NBPF10, Ncapg, Ncaph, C17ORF85, Ndfip2, Ndufa10, Neurl4, Nfat5, Nfia, Ngp, Nifk, Nipal3, Nisch, Nkiras2, Nkx1-2, Nlrp4a, Noc4l, Nol11, Nos1, Npas3, Npc1l1, Npepl1, Nphs2, Npl,
Npr2, Npy, Nr1d2, Nr2c1, Nr2c2, Nr6a1, Nsun2, Ntf3, Nus1, OBP57E, Olfml2a, OLFR1234, OLFR1262, OLFR1297, OLFR393, Or1f26, Or7c19, Or8h9, Onecut3, OOG2, OS01G0278100, OS01G0362100, OS01G0761400, OS01G0911700, OS02G0274700,
OS02G0698800, OS02G0721600, OS03G0101800, OS05G0491200, OS05G0500500, OS06G0705400, OS07G0124800, OS08G0404400, OS09G0133200, OS10G0209700, OS12G0582900, Osmr, Otof, Otud4, P2rx4, Pacs1, Paip1, Pak4, Pals2, C9ORF142, CXORF26, Pbx3, Pcdh12, Pcmtd1, Pcsk6,
Pcyox1, Pdk4, Pebp1, Peg10, Pelo, Pex11g, Pex3, Pfdn5, PFLB1, Pgs1, PHNO, Phox2a, Pias2, Pla2r1, Plaat5, Plat, Plch2, Plekhg2, Plekhh3, Plekhm1, Plk1, Plod1, Plrg1, Plscr1, Pmm2,
Pms1, PNLIPRP3, Pold2, Porcn, Ppargc1a, Ppargc1b, PPDA, Ppm1g, Ppp1r12a, Ppp1r2, Ppp1r3c, Ppp1r9b, Ppp2r5d, Ppp2r5e, Ppp3ca, Ppp3r1, Ppp6c, Prdx2, Prg4, Prim2, Prkaca, Prmt3, Prmt8, Prom1, Prpf19,
Prph2, C22ORF26, Psd, Psd3, PSG27, PSG28, Psmc4, PSORS1C1, Psph, Ptch2, Pten, Ptgr3, Ptpn14, Ptpn3, DEP1, Pttg1ip, Pura, Qki, Rab11fip1, Rab18, Rab2b, Rab31, Rab3d, Rab6b, Rad1,
Rad23a, Rad51c, Rad54l, Raet1e, RBM12B1, Rbm19, Rbpj, Rcor3, Rev1, RFBA, Rfk, Rfx7, Snrnp48, Phf24, Phb1-ps1, RGD1562035, RGPD5, Rhou, Rhov, Rimbp3, Riok1, Ripor3, Rnd3, Rnf141, RP3-398D13.1,
Rpl27, Rpl34, Rps6kc1, Rrbp1, Rspry1, S1pr3, Sbf2, Scai, Scarb1, Scgb2a1, Scn2b, Sctr, Sdf2l1, Sdhc, SDVSRNA2GP1, Sec16a, Sec22b, Sec24c, Selenof, Selenow, SENP3-EIF4A1, Senp5, SEPT14, Serbp1, Serpina12,
Sertad1, Setd4, Setdb1, Sfxn1, Sh2b3, Sh2d3c, Shmt1, Sit1, Skil, Sla, Slc12a8, Slc13a2, Slc15a4, Slc20a2, Slc22a17, Slc22a4, Slc23a3, Slc25a11, Slc38a2, Slc38a3, Slc38a9, Slc40a1, Slc49a4, Slc4a2, Slc4a8,
Slc5a12, Slc6a20a, Slco1a5, Slf1, Slit3, Slitrk5, Slitrk6, Smarcc2, Smarcd2, Smo, Smyd3, Snai1, Snapc2, Snca, Snu13, Snx12, Sod2, Sorbs2, Sord, Sox14, Spaca1, Spag1, Spag16, Spag9, Spata13,
Spata2L, Spen, Sqor, Srcap, Srxn1, Ssh1, St6galnac1, St6galnac2, St6galnac4, St7, Stat3, Stil, Ston2, Stra8, Stx3, Stx5, Stx6, SULT1C4, Surf6, Svep1, Svopl, Sycp2, MGC21874, Tcam1, Tcerg1l,
Tcf4, Tcirg1, Tdrd9, Tead1, Tead2, Tfg, Tfip11, Tfpi2, Tfr2, Tgfbr2, Ticam1, TIGD1, Tigd5, Timm10, Timp2, Tln1, Tlr1, Tlx1, Tm7sf2, Tm7sf3, Tm9sf1, Tmbim4, Tmbim6, Tmem100, Tmem163,
TMEM191B, FAM23B, Tmem242, Tmem63a, Tmem74, Tmsb10, Tmsb4x, Tnfsf10, Tnni3, Tnnt2, Tnpo2, Tom1l2, Top2a, Top2b, Top3b, Tpp1, Trak1, FLJ12716, Trdmt1, Trim14, Trio, TRNAN2, Trpm3, Trpv4, Tsfm,
Tspan2, Ttbk1, Ttc7a, Ttk, Ttyh1, Ttyh2, Tub, Tuba1b, Tuba8, Tufm, Txlna, Tyrobp, SR140, Uba3, Uba5, Ubap2l, Ube2g2, Ube2l3, Ube3c, UBIF, Ubn2, Uggt1, Uhrf1, Ulbp1, ULBP2,
ULBP3, Ulk1, Upk1b, URA10, Urod, Usp13, Usp38, Usp54, Usp6nl, USP6NL_PREDICTED, UVRD, Vangl2, Vapa, VCY, Vgll4, Vkorc1, VMN1R43, VMN2R10, Vnn1, VP1, Vps11, Vps37b, Vti1a, Was, Wdr19,
Wdr26, Wdr35, Wdr38, Wdr88, WFDC6, Wipi1, Wnt6, Wwox, Wwp1, Xist, Xpr1, Ywhae, Ywhaz, Zbtb48, Zdhhc24, Zfp217, ZFP369, Zfp521, Zfp704, ZFP943, Zfpm1, Zfyve26, Zmiz2, ZNF160, ZNF175,
ZNF211, ZNF223, Zfp324, Zfp354a, ZNF397, ZNF431, ZNF451, ZNF576, ZNF578, ZNF615, ZSCAN4, Zwilch

Set: telmisartan rattus norvegicus gpl4135 gse29445 chdir
Study: GSE29445
